# TAS1R2

Organism: Homo sapiens
Source: Harmonizome dataset LINCS L1000 CMAP CRISPR Knockout Consensus Signatures
Set type: gene perturbation
Association: gene-gene associations by differential expression of gene A following perturbation of gene B
Measurement: gene expression by L1000 assay

taste receptor, type 1, member 2.  (NCBI Entrez Gene Database, 80834)

Increased expression (250):
PCNA CA2 KRT19 SCGB2A2 PAK1 SCGB1D2 CD9 GABRP CDC42 LTF SERPINA1 CCND2 IVNS1ABP RGCC KRT15 GRB7 FGF13 SCGB2A1 HEY1 CSTA COPS7A PUF60 KRT17 TACSTD2 PLCB1
KLK5 KRT14 SLC2A3 RAB11FIP1 LCP1 SNRPB NRGN KRT5 GPX1 PLEKHB1 CNPY3 DUSP6 FAR2 GAB2 MS4A3 SNCA FABP7 SLPI SLC6A14 FST RNASE2 HMGA1 HLA-B TLR4 TCN1
CXADR CX3CR1 RAB25 CPE BMP2 MNAT1 NELFE NEBL ID3 SLCO4C1 RARRES1 IDH3B IL17RB WFDC2 DCLK1 COBL ENPP2 ARHGAP29 TMEM230 ELANE MAGEB2 KHDRBS3 TENT5A NTRK2 DLST
JAG1 S100P GLUL ARHGDIB MKKS NPY1R CD36 CDH1 MT1F LGALS3 NOP56 LILRA2 PRTN3 RETREG1 SLC17A5 TRIM29 SERPINB2 MSMB CSRP3 STX3 TM6SF1 PDE4B TEX10 ERP29 GRIA2
KLF5 PTPRN2 CX3CL1 ALOX5AP APEX1 ABHD5 FXYD3 TNFAIP6 BIRC2 CDS2 EMP1 MICA CCNB1IP1 TFF1 KLF4 MCUR1 DOCK4 H1-10 QDPR APOBEC3B SPINT2 ZBED2 CRELD2 CANT1 RAP1GAP2
CYP1A1 RBPJ COG7 HSPA6 SCNN1A MAP7 IMPDH2 CCK MAP4K4 RAB5C TLR1 ADGRG6 ALOX15B AQP4 TMEM158 DACH1 CKAP4 TUBB2A IL1RN CD200 RGS19 MNDA PSMB8 TYMS ANXA3
UCK2 PTHLH FOXG1 NEDD9 PRDX2 CD14 MME RHOA GNAS CLDN7 YWHAE RCAN1 ACSBG1 PGK1 KRT6B PHB2 SLC15A2 DHRS9 SLC25A5 IFI27 OSTF1 IL6R KCNJ2 BZW2 EPHA4
VSNL1 DDOST SYT1 QKI CSF2RA ARPC5 RGS5 PADI2 GNG5 TPM4 GDI2 ALCAM ST14 MMP10 SDC4 RAN PLK1 TSPAN13 PSMB9 CHRDL1 C1QBP LPAR6 NTS THAP12 QRSL1
ZNF165 GSDMB CLMN ELOC DHDDS PDE8B MUC2 LPAR1 TNFSF10 HEY2 MLPH EPCAM FCGR2A ROPN1B TMPRSS4 P2RY13 MMP1 AK5 HAL F3 BMP7 AP2B1 FLRT3 PFDN6 LSM2
KLF6 MAPKAPK5 HPCAL1 EDNRB S100A10 MSX1 ADI1 PKP1 CCT4 RPS6KA1 LRRN3 GMDS GASK1B MAGEA11 CACNA2D3 MAFB TPBG CEACAM8 HOMER3 PLP1 BAMBI APOD HBD SUV39H1 AHR

Decreased expression (249):
TXNDC9 SEMA3C C1R GOLGA8A NUPR1 CCL19 STK10 C1S PLOD2 FBLN1 SRC GLS IKBKE SLC38A1 HPGD EFEMP1 SERPINE2 PTGIS SLC26A2 C7 COL5A1 AEBP1 WT1 DDR2 SCD
COL16A1 GSE1 PTCH1 RARRES2 DEPTOR MATN2 PHACTR2 IL32 TGM2 ABCC3 ABCC4 GATM COL4A3 PANK3 SFRP4 ISLR ELN PLSCR4 GNG12 PPP1R3C AKR1B10 GZMA CDH2 CTSW CALD1
HAT1 NBL1 CCL5 NAA40 KANK2 ACSL5 ZBTB20 ZMIZ1 GPX2 HIBCH ROBO1 SKIC3 FTH1 S100A2 SLC7A8 VCAM1 IGFBP4 COL11A1 SPAG16 FABP1 SLC7A1 COMP FHOD3 EHD2 PDGFD
PEG10 SYNE1 MEIS2 DCN BST2 NNMT MSANTD2 SLC46A3 LSS COQ8A CUX1 SLC20A1 PDZRN3 TNS3 TSEN2 PRKCI OSMR DZIP1 DES ACADVL ADARB1 SLC25A13 SLC35D1 ADGRL2 GALNT10
BICC1 SEC63 DUSP5 S100A7 UBE4B GAREM1 SPART ANKRD27 MED13 FBXO21 CD38 HNRNPA3 GZMB ALDH1A3 USP32P2 ZEB1 TGOLN2 CTSA SLC4A4 AKR7A2 COL4A5 TRANK1 PLA1A ANK2 MGLL
RHOBTB3 IL2RG CFTR DDIT3 CROCCP2 TTC38 KMT2A IL1R1 SRD5A1 EMP2 LAMB1 ABCC10 HERC2 PPP2R5E HSD17B6 NCKAP1 DDAH1 NEDD4 GOLM1 RUFY3 TRAF5 SUPV3L1 PLAAT4 KTN1 ABCC1
AOX1 CRTC3 NFASC TRAPPC3 SQLE DMD ZNF423 HMGCS2 SUSD4 SNX4 CCL11 USP47 CYLD WIPF1 VDAC1 ALDH1A1 NR2F1 PRPF40A FXYD6 NUSAP1 VPS13C DMPK LRP1 PLS3 STON1
CNPPD1 SAFB2 TSPAN9 LOX PBX1 CAMKK2 ATXN7 CLIC3 LIMA1 SLC35F2 RANBP2 TSFM MOXD1 LRRC15 PLAGL1 LEPROT PSPH NYNRIN SYNPO ELP1 PLA2G2A TSPYL5 AKR7A3 THBS1 TCF21
SOBP ATMIN ZBTB18 NID2 IRS1 PRF1 STK39 AXIN1 CBS COL14A1 PDGFRA TSC2 KRT20 TAF2 TXNIP SEC24A MTRR TNK2 ZNF532 SGCD PTGDS NKTR SETD1B AGPAT5 KCTD3
WHRN SUOX SLIT2 KAT2B SMARCC2 NR4A1 ELOB EMILIN1 TMEM131 LONP2 DYNC1LI2 GOLGA8H PTK7 SMARCA1 PKD2 GPRASP1 C2CD5 PIGB EVC TENM3 PIK3C2A CEL CA12 CSDE1

Link: https://ncbi.nlm.nih.gov/gene/80834
